Organism: Homo sapiens
Source: Enrichr library LINCS L1000 Chem Pert
Set type: genes differentially expressed after treatment with a drug or compound
Resource: https://clue.io/

Up-regulated or higher (87):
- AASS (aminoadipate-semialdehyde synthase)
- ABCA1 (ATP binding cassette subfamily A member 1)
- ABHD2 (abhydrolase domain containing 2, acylglycerol lipase)
- AHNAK (AHNAK nucleoprotein)
- AMT (aminomethyltransferase)
- AMZ2 (archaelysin family metallopeptidase 2)
- ANKRA2 (ankyrin repeat family A member 2)
- ANKRD12 (ankyrin repeat domain 12)
- AP1M2 (adaptor related protein complex 1 subunit mu 2)
- APBB2 (amyloid beta precursor protein binding family B member 2)
- APOE (apolipoprotein E)
- ARHGEF3 (Rho guanine nucleotide exchange factor 3)
- ASIC2 (acid sensing ion channel subunit 2)
- ASRGL1 (asparaginase and isoaspartyl peptidase 1)
- ATG9A (autophagy related 9A)
- ATP2B2 (ATPase plasma membrane Ca2+ transporting 2)
- ATXN7L1 (ataxin 7 like 1)
- B3GALT1 (beta-1,3-galactosyltransferase 1)
- BCKDK (branched chain keto acid dehydrogenase kinase)
- BCL10 (BCL10 immune signaling adaptor)
- BMP7 (bone morphogenetic protein 7)
- BSPRY (B-box and SPRY domain containing)
- BTG3 (BTG anti-proliferation factor 3)
- CAPRIN1 (cell cycle associated protein 1)
- CAPZA2 (capping actin protein of muscle Z-line subunit alpha 2)
- CASKIN2 (CASK interacting protein 2)
- CCDC22 (CCC complex scaffolding subunit CCDC22)
- CCL17 (C-C motif chemokine ligand 17)
- CD81 (CD81 molecule)
- CD84 (CD84 molecule)
- CDC40 (cell division cycle 40)
- CDC45 (cell division cycle 45)
- CDHR1 (cadherin related family member 1)
- CEP135 (centrosomal protein 135)
- CEP85 (centrosomal protein 85)
- CEP97 (centrosomal protein 97)
- CHMP1B (charged multivesicular body protein 1B)
- CLN3 (CLN3 lysosomal/endosomal transmembrane protein, battenin)
- CNOT6 (CCR4-NOT transcription complex subunit 6)
- COLGALT2 (collagen beta(1-O)galactosyltransferase 2)
- CREB3L1 (cAMP responsive element binding protein 3 like 1)
- CROCC (ciliary rootlet coiled-coil, rootletin)
- CYLD (CYLD lysine 63 deubiquitinase)
- DICER1 (dicer 1, ribonuclease III)
- DNAI2 (dynein axonemal intermediate chain 2)
- DSG2 (desmoglein 2)
- EDEM3 (ER degradation enhancing alpha-mannosidase like protein 3)
- EGOT (eosinophil granule ontogeny transcript)
- EIF4E2 (eukaryotic translation initiation factor 4E family member 2)
- ELAVL1 (ELAV like RNA binding protein 1)
- EP300 (EP300 lysine acetyltransferase)
- ERGIC3 (ERGIC and golgi 3)
- ERLIN1 (ER lipid raft associated 1)
- FAM149B1 (family with sequence similarity 149 member B1)
- FN1 (fibronectin 1)
- GAS2 (growth arrest specific 2)
- GLP2R (glucagon like peptide 2 receptor)
- GULP1 (GULP PTB domain containing engulfment adaptor 1)
- HEBP1 (heme binding protein 1)
- HEMK1 (HemK methyltransferase 1, mitochondrial release factors N(5)-glutamine)
- HLF (HLF transcription factor, PAR bZIP family member)
- HLTF (helicase like transcription factor)
- HNF4G (hepatocyte nuclear factor 4 gamma)
- HOMER2 (homer scaffold protein 2)
- HSP90B1 (heat shock protein 90 beta family member 1)
- IL21R (interleukin 21 receptor)
- ITGB3BP (integrin subunit beta 3 binding protein)
- KLHL21 (kelch like family member 21)
- LYRM1 (LYR motif containing 1)
- MNAT1 (MNAT1 component of CDK activating kinase)
- MYO1F (myosin IF)
- NREP (neuronal regeneration related protein)
- PHGDH (phosphoglycerate dehydrogenase)
- PKP3 (plakophilin 3)
- PLXNA1 (plexin A1)
- PMM2 (phosphomannomutase 2)
- POLD4 (DNA polymerase delta 4, accessory subunit)
- PTK2B (protein tyrosine kinase 2 beta)
- RBMX (RNA binding motif protein X-linked)
- RFC2 (replication factor C subunit 2)
- SYNGR3 (synaptogyrin 3)
- TCERG1 (transcription elongation regulator 1)
- TMEM267 (transmembrane protein 267)
- TSPAN3 (tetraspanin 3)
- UBE2C (ubiquitin conjugating enzyme E2 C)
- VAMP2 (vesicle associated membrane protein 2)
- ZNF586 (zinc finger protein 586)

Down-regulated or lower (42):
ALDH9A1, ALDOA, ART3, ATP5PF, ATXN2L, AURKA, CDK16, CLEC1B, COPS7B, COPS8, CTTN, DAXX, DDR2, EFCAB11, EPAS1, EYA2, FERMT2, H2BC8, IFT74, KAT8, LHFPL6, MIIP, NEU2, NPY, OGDH,
PLCB3, PTPRC, SPAG7, TDRD3, TEAD3, ZNF783, ZNF787, ZNF79, ZNHIT2, ZNHIT3, ZNHIT6, ZPBP, ZRSR2, ZSCAN12, ZSCAN16, ZYX, ZZEF1

Gene set: CPC013 HT29 6H-BRD-K06765193-10.0
